Gene set: DUSP3
Species: Homo sapiens
Database: Harmonizome dataset CM4AI KOLF21J CRISPRi Gene Perturbation Atlas
Description: dual specificity phosphatase 3. The protein encoded by this gene is a member of the dual specificity protein phosphatase subfamily. These phosphatases inactivate their target kinases by dephosphorylating both the phosphoserine/threonine and phosphotyrosine residues. They negatively regulate members of the mitogen-activated protein (MAP) kinase superfamily (MAPK/ERK, SAPK/JNK, p38), which are associated with cellular proliferation and differentiation. Different members of the family of dual specificity phosphatases show distinct substrate specificities for various MAP kinases, different tissue distribution and subcellular localization, and different modes of inducibility of their expression by extracellular stimuli. This gene maps in a region that contains the BRCA1 locus which confers susceptibility to breast and ovarian cancer. Although DUSP3 is expressed in both breast and ovarian tissues, mutation screening in breast cancer pedigrees and in sporadic tumors was negative, leading to the conclusion that this gene is not BRCA1. [provided by RefSeq, Jul 2008] (NCBI Entrez Gene Database, 1845)
Set type: gene perturbation
Association: gene-gene perturbation associations by differential expression of gene A following perturbation of gene B
Measurement: gene expression by RNA-seq

Increased expression (233):
FBXL8, CSTL1, LYVE1, SULT1A4, XCL1, OLFM4, RSPO1, NEU4, TAS2R1, GPR21, SLC9C2, ADTRP, CLEC19A, GNLY, HEATR9, CABP4, NANOS3, AKR1C2, CD163, TMEM151A, SSTR1, HORMAD2, DDN, ADAMTSL2, ABCG4,
CSNK2A3, HIC1, GPAT2, SPAG6, ZNF804A, GPR78, WFDC13, ISLR2, ASCL3, IL17D, LDHC, CPLX3, PCDH8, C1orf146, FSCN3, KCNE4, KCNE2, NEUROG3, NCCRP1, STOML1, SULT6B1, CLCN1, GPR179, COXFA4L2, SIM1,
KRT86, KRT80, MLN, FOXN4, CYP2C9, MYPN, RAB36, GCSAM, REP15, ACER1, MGAT4D, SCPPPQ1, OR56B2, SPATA31H1, LOC128125822, UBE2L5, VEGFD, DERPC, VSIR, ALDOB, GBP4, F5, GATA6, SLC22A25, AKR1D1,
CAPN14, PVRIG, SLC22A10, KLHL35, XPNPEP2, FGF23, SLC6A7, UCN, GGACT, REC114, PRDM6, NDP, MSGN1, SOAT2, PRG4, ABCB11, SAA2, ATP2B3, S100G, EXOC3L4, SLC5A7, HS3ST6, GOLGA6B, ADAM2, F2RL2,
C11orf16, TBXA2R, TTC9B, TMEM139, COMP, SEC14L3, P2RX2, GOLGA6A, KLHL41, LRRC32, VAX2, PCDHGB5, PCDHGB2, CLIC5, TTLL10, POF1B, HHATL, NOX1, NAT2, P2RX1, PDZRN4, SH2D1B, QRFP, LDLRAD1, MYADML2,
RASA4, BHMT, LRRN4, ZPBP, SLC36A2, GOLGA8N, CD27, DAW1, CATIP, TEX11, MDGA1, CHRNA6, CEL, LY96, ITGB3, SLC4A1, SCNN1B, GDPD4, GOLGA8T, AGR2, TBC1D26, HTR4, GH2, GREM1, POTEI,
MMP19, NUTM2D, FADS6, ADGRF5, PPY, GPRC5D, TGM1, POTEJ, NAT16, XCR1, TMEM215, ITPKA, TRPM2, CDCP2, TBC1D21, POTEF, RIN1, PKP3, IGFL4, LBP, DUSP10, NAGS, VPS29, PBDC1, PARP9,
MAST3, GRM8, ACADSB, RNGTT, GORASP1, PRPF40A, MBTPS2, TNFAIP6, PITPNM2, CHD9, ARHGAP42, RABL3, RPL38, JAG2, SPDYA, PAFAH1B2, MUC19, HAVCR2, GNG5, SDR42E1, ZSCAN25, FAM163A, UBA7, ILRUN, NOTCH2,
PTBP1, LYRM4, UIMC1, CENPI, SCOC, RBM28, COL11A2, MT1E, TAFA2, RTCB, BMP2, SMAD9, DNAH2, GARIN1B, NPY, PCNT, FAT1, NPIPB2, DUSP19, NAA15, ATP5F1D, TFB2M, NCF2, PDSS2, PTPRZ1,
TLE4, GOLM2, NPTN, NAIP, SLC25A19, CDAN1, CEP170, SPTLC3

Decreased expression (113):
- CCDC73 (coiled-coil domain containing 73)
- SULT1C2 (sulfotransferase family 1C member 2)
- ANGPT4 (angiopoietin 4)
- BRAP (BRCA1 associated protein)
- ASAH1 (N-acylsphingosine amidohydrolase 1)
- NOC2L (NOC2 like nucleolar associated transcriptional repressor)
- FRMPD2 (FERM and PDZ domain containing 2)
- SH2D3C (SH2 domain containing 3C)
- SMIM47 (small integral membrane protein 47)
- ZNF577 (zinc finger protein 577)
- CCDC81 (coiled-coil domain containing 81)
- PCDHA7 (protocadherin alpha 7)
- FCGR2A (Fc gamma receptor IIa)
- CASS4 (Cas scaffold protein family member 4)
- SLC24A4 (solute carrier family 24 member 4)
- TAS2R30 (taste 2 receptor member 30)
- ADH1A (alcohol dehydrogenase 1A (class I), alpha polypeptide)
- UCP3 (uncoupling protein 3)
- LCN12 (lipocalin 12)
- NPPC (natriuretic peptide C)
- FAM167B (family with sequence similarity 167 member B)
- PRDM16 (PR/SET domain 16)
- RSPH1 (radial spoke head component 1)
- GJA9 (gap junction protein alpha 9)
- IRX3 (iroquois homeobox 3)
- G0S2 (G0/G1 switch 2)
- BMX (BMX non-receptor tyrosine kinase)
- STAB1 (stabilin 1)
- ZFP92 (ZFP92 zinc finger protein)
- AJM1 (apical junction component 1 homolog)
- OR4D1 (olfactory receptor family 4 subfamily D member 1)
- SH2D4B (SH2 domain containing 4B)
- BCL2L15 (BCL2 like 15)
- CLEC4A (C-type lectin domain family 4 member A)
- FYB2 (FYN binding protein 2)
- TMPPE (transmembrane protein with metallophosphoesterase domain)
- ABI3 (ABI family member 3)
- CCDC175 (coiled-coil domain containing 175)
- GABRR2 (gamma-aminobutyric acid type A receptor subunit rho2)
- STARD6 (StAR related lipid transfer domain containing 6)
- SMTNL1 (smoothelin like 1)
- SCT (secretin)
- ADAM7 (ADAM metallopeptidase domain 7)
- PER2 (period circadian regulator 2)
- DPYSL4 (dihydropyrimidinase like 4)
- CPXM1 (carboxypeptidase X, M14 family member 1)
- FAM50B (family with sequence similarity 50 member B)
- ZNF561 (zinc finger protein 561)
- SLC25A46 (solute carrier family 25 member 46)
- MTMR1 (myotubularin related protein 1)
- FXN (frataxin)
- NECAB2 (N-terminal EF-hand calcium binding protein 2)
- TCF20 (transcription factor 20)
- ALDH6A1 (aldehyde dehydrogenase 6 family member A1)
- TLE3 (TLE family member 3, transcriptional corepressor)
- MATCAP1 (microtubule associated tyrosine carboxypeptidase 1)
- ZNF660 (zinc finger protein 660)
- CCDC6 (coiled-coil domain containing 6)
- TGDS (TDP-glucose 4,6-dehydratase)
- RNFT2 (ring finger protein, transmembrane 2)
- SMARCD3 (SWI/SNF related BAF chromatin remodeling complex subunit D3)
- LBR (lamin B receptor)
- BCL7A (BAF chromatin remodeling complex subunit BCL7A)
- SCARB2 (scavenger receptor class B member 2)
- RAB21 (RAB21, member RAS oncogene family)
- FBXL13 (F-box and leucine rich repeat protein 13)
- FAM168B (family with sequence similarity 168 member B)
- CDC42BPB (CDC42 binding protein kinase beta)
- RASGEF1C (RasGEF domain family member 1C)
- KCNH1 (potassium voltage-gated channel subfamily H member 1)
- SCML1 (Scm polycomb group protein like 1)
- SLC14A1 (solute carrier family 14 member 1 (Kidd blood group))
- ZDHHC11B (zDHHC palmitoyltransferase 11B (putative))
- QRFPR (pyroglutamylated RFamide peptide receptor)
- MCM3AP (minichromosome maintenance complex component 3 associated protein)
- TEX46 (testis expressed 46)
- INPP5J (inositol polyphosphate-5-phosphatase J)
- ELP1 (elongator acetyltransferase complex subunit 1)
- SOWAHC (sosondowah ankyrin repeat domain family member C)
- PDE10A (phosphodiesterase 10A)
- APOBEC3D (apolipoprotein B mRNA editing enzyme catalytic subunit 3D)
- SACM1L (SAC1 like phosphatidylinositide phosphatase)
- LOC124904542 (uncharacterized LOC124904542)
- GRID1 (glutamate ionotropic receptor delta type subunit 1)
- ITGB3BP (integrin subunit beta 3 binding protein)
- TMEM123 (transmembrane protein 123)
- PDHA1 (pyruvate dehydrogenase E1 subunit alpha 1)
- IL17RE (interleukin 17 receptor E)
- THOC1 (THO complex subunit 1)
- LARGE1 (LARGE xylosyl- and glucuronyltransferase 1)
- MAGT1 (magnesium transporter 1)
- DNAAF9 (dynein axonemal assembly factor 9)
- MRFAP1L2 (Morf4 family associated protein 1 like 2)
- PPT2 (palmitoyl-protein thioesterase 2)
- NOD2 (nucleotide binding oligomerization domain containing 2)
- CD247 (CD247 molecule)
- GPER1 (G protein-coupled estrogen receptor 1)
- ZIC2 (Zic family zinc finger 2)
- YBX3 (Y-box binding protein 3)
- CA14 (carbonic anhydrase 14)
- PEMT (phosphatidylethanolamine N-methyltransferase)
- ESPL1 (extra spindle pole bodies like 1, separase)
- CCDC85B (coiled-coil domain containing 85B)
- YWHAH (tyrosine 3-monooxygenase/tryptophan 5-monooxygenase activation protein eta)
- PBRM1 (polybromo 1)
- GRIK3 (glutamate ionotropic receptor kainate type subunit 3)
- PKLR (pyruvate kinase L/R)
- CCK (cholecystokinin)
- APLN (apelin)
- HSBP1L1 (heat shock factor binding protein 1 like 1)
- MARCHF8 (membrane associated ring-CH-type finger 8)
- PRDM10 (PR/SET domain 10)
- RBM6 (RNA binding motif protein 6)
